Organism: Homo sapiens
Source: Harmonizome dataset CMAP Signatures of Differentially Expressed Genes for Small Molecules
Set type: small molecule perturbation
Association: gene-small molecule associations by differential expression of gene following small molecule perturbation
Measurement: gene expression by microarray

Increased expression (99):
- TAFAZZIN (tafazzin, phospholipid-lysophospholipid transacylase)
- CLCN4 (Cl-/H+ antiporter 4)
- CFAP410 (cilia and flagella associated protein 410)
- MAPK12 (mitogen-activated protein kinase 12)
- GUSBP3 (GUSB pseudogene 3)
- ARHGAP22 (Rho GTPase activating protein 22)
- EVA1B (eva-1 homolog B)
- ARL14 (ARF like GTPase 14)
- TRIM2 (tripartite motif containing 2)
- CABIN1 (calcineurin binding protein 1)
- TUBA3C (tubulin alpha 3c)
- HOXB5 (homeobox B5)
- MAPK10 (mitogen-activated protein kinase 10)
- IKBKE (inhibitor of nuclear factor kappa B kinase subunit epsilon)
- LRRC37A3 (leucine rich repeat containing 37 member A3)
- LIME1 (Lck interacting transmembrane adaptor 1)
- FBN2 (fibrillin 2)
- DICER1 (dicer 1, ribonuclease III)
- RGS10 (regulator of G protein signaling 10)
- HPS4 (HPS4 biogenesis of lysosomal organelles complex 3 subunit 2)
- RPL35A (ribosomal protein L35a)
- SCARB2 (scavenger receptor class B member 2)
- GIT1 (GIT ArfGAP 1)
- TMEM8B (transmembrane protein 8B)
- SLC39A7 (solute carrier family 39 member 7)
- DDIT4 (DNA damage inducible transcript 4)
- CACFD1 (calcium channel flower domain containing 1)
- IGFBP5 (insulin like growth factor binding protein 5)
- NRP2 (neuropilin 2)
- EMC3 (ER membrane protein complex subunit 3)
- CXCL5 (C-X-C motif chemokine ligand 5)
- CPLANE1 (ciliogenesis and planar polarity effector complex subunit 1)
- KIFC1 (kinesin family member C1)
- SMOX (spermine oxidase)
- RBM3 (RNA binding motif protein 3)
- ADA (adenosine deaminase)
- PER1 (period circadian regulator 1)
- TSPAN9 (tetraspanin 9)
- E2F4 (E2F transcription factor 4)
- BAX (BCL2 associated X, apoptosis regulator)
- ZNF580 (zinc finger protein 580)
- PIP5K1A (phosphatidylinositol-4-phosphate 5-kinase type 1 alpha)
- SIPA1L3 (signal induced proliferation associated 1 like 3)
- MED25 (mediator complex subunit 25)
- GPER1 (G protein-coupled estrogen receptor 1)
- BTN2A2 (butyrophilin subfamily 2 member A2)
- TTC38 (tetratricopeptide repeat domain 38)
- PPP3R1 (protein phosphatase 3 regulatory subunit B, alpha)
- CDH8 (cadherin 8)
- LIMK1 (LIM domain kinase 1)
- ZNF444 (zinc finger protein 444)
- APH1A (aph-1A gamma-secretase subunit)
- EYA4 (EYA transcriptional coactivator and phosphatase 4)
- EIF2S2 (eukaryotic translation initiation factor 2 subunit beta)
- PCGF2 (polycomb group ring finger 2)
- CSTF2T (cleavage stimulation factor subunit 2 tau variant)
- RNF24 (ring finger protein 24)
- HOOK1 (hook microtubule tethering protein 1)
- SGSM3 (small G protein signaling modulator 3)
- MYO19 (myosin XIX)
- ACAD10 (acyl-CoA dehydrogenase family member 10)
- SLC16A3 (solute carrier family 16 member 3)
- AVL9 (AVL9 cell migration associated)
- ABCA2 (ATP binding cassette subfamily A member 2)
- PARD3 (par-3 family cell polarity regulator)
- ATP8B1 (ATPase phospholipid transporting 8B1)
- SLC2A8 (solute carrier family 2 member 8)
- LMNB1 (lamin B1)
- OGDHL (oxoglutarate dehydrogenase L)
- NSD3 (nuclear receptor binding SET domain protein 3)
- PTPRH (protein tyrosine phosphatase receptor type H)
- DENND3 (DENN domain containing 3)
- ARAP1 (ArfGAP with RhoGAP domain, ankyrin repeat and PH domain 1)
- RAB40B (RAB40B, member RAS oncogene family)
- RANGAP1 (Ran GTPase activating protein 1)
- PPP2R3A (protein phosphatase 2 regulatory subunit B''alpha)
- SMG7 (SMG7 nonsense mediated mRNA decay factor)
- LOC157562
- STAC (SH3 and cysteine rich domain)
- NNAT (neuronatin)
- CIB2 (calcium and integrin binding family member 2)
- KHSRP (KH-type splicing regulatory protein)
- TPST2 (tyrosylprotein sulfotransferase 2)
- HIRA (histone cell cycle regulator)
- SND1-IT1 (SND1 intronic transcript 1)
- GLG1 (golgi glycoprotein 1)
- LAT2 (linker for activation of T cells family member 2)
- KCTD14 (potassium channel tetramerization domain containing 14)
- SKIC8 (SKI8 subunit of superkiller complex)
- APBA2 (amyloid beta precursor protein binding family A member 2)
- MANBA (mannosidase beta)
- TRAF2 (TNF receptor associated factor 2)
- TTLL5 (tubulin tyrosine ligase like 5)
- RBKS (ribokinase)
- SAFB (scaffold attachment factor B)
- APOL2 (apolipoprotein L2)
- MMP16 (matrix metallopeptidase 16)
- PIDD1 (p53-induced death domain protein 1)
- HOMER2 (homer scaffold protein 2)

Decreased expression (99):
- CILK1 (ciliogenesis associated kinase 1)
- DYRK3 (dual specificity tyrosine phosphorylation regulated kinase 3)
- MINDY3 (MINDY lysine 48 deubiquitinase 3)
- ASAP1 (ArfGAP with SH3 domain, ankyrin repeat and PH domain 1)
- ZNF324 (zinc finger protein 324)
- DLGAP5 (DLG associated protein 5)
- NECAP1 (NECAP endocytosis associated 1)
- PSRC1 (proline and serine rich coiled-coil 1)
- RPE (ribulose-5-phosphate-3-epimerase)
- MAGEA6 (MAGE family member A6)
- PNRC1 (proline rich nuclear receptor coactivator 1)
- FZD3 (frizzled class receptor 3)
- FZD8 (frizzled class receptor 8)
- TMEM230 (transmembrane protein 230)
- ZNF665 (zinc finger protein 665)
- ESRP1 (epithelial splicing regulatory protein 1)
- ZNF654 (zinc finger protein 654)
- GDE1 (glycerophosphodiester phosphodiesterase 1)
- TPX2 (TPX2 microtubule nucleation factor)
- WDR45B (WD repeat domain 45B)
- PSAT1 (phosphoserine aminotransferase 1)
- BBS7 (Bardet-Biedl syndrome 7)
- NEU1 (neuraminidase 1)
- DNAJA2 (DnaJ heat shock protein family (Hsp40) member A2)
- POLR2J2 (RNA polymerase II subunit J2)
- GARRE1 (granule associated Rac and RHOG effector 1)
- FAM186A (family with sequence similarity 186 member A)
- CENPE (centromere protein E)
- EMC6 (ER membrane protein complex subunit 6)
- SPDL1 (spindle apparatus coiled-coil protein 1)
- SLC38A10 (solute carrier family 38 member 10)
- RBM15B (RNA binding motif protein 15B)
- MTMR6 (myotubularin related protein 6)
- CLCF1 (cardiotrophin like cytokine factor 1)
- CDK5RAP2 (CDK5 regulatory subunit associated protein 2)
- TTPAL (alpha tocopherol transfer protein like)
- DGCR11 (DiGeorge syndrome critical region gene 11)
- PACS1 (phosphofurin acidic cluster sorting protein 1)
- AUH (AU RNA binding methylglutaconyl-CoA hydratase)
- RBM4B (RNA binding motif protein 4B)
- BTBD2 (BTB domain containing 2)
- KIF23 (kinesin family member 23)
- HYAL3 (hyaluronidase 3)
- AMIGO2 (adhesion molecule with Ig like domain 2)
- CCNB1 (cyclin B1)
- KIF20A (kinesin family member 20A)
- PLAT (plasminogen activator, tissue type)
- KIF14 (kinesin family member 14)
- MAGEF1 (MAGE family member F1)
- PIM2 (Pim-2 proto-oncogene, serine/threonine kinase)
- KIF18A (kinesin family member 18A)
- TMBIM1 (transmembrane BAX inhibitor motif containing 1)
- FUZ (fuzzy planar cell polarity protein)
- ZNF177 (zinc finger protein 177)
- CHML (CHM like Rab escort protein)
- GATB (glutamyl-tRNA amidotransferase subunit B)
- COMMD10 (COMM domain containing 10)
- EXOC5 (exocyst complex component 5)
- ZNF701 (zinc finger protein 701)
- POMT1 (protein O-mannosyltransferase 1)
- SELENOT (selenoprotein T)
- STIM1 (stromal interaction molecule 1)
- TSPAN8 (tetraspanin 8)
- MRPS27 (mitochondrial ribosomal protein S27)
- NOL6 (nucleolar protein 6)
- DNAJC28 (DnaJ heat shock protein family (Hsp40) member C28)
- ZBTB25 (zinc finger and BTB domain containing 25)
- SLC35A5 (solute carrier family 35 member A5)
- H2AC11 (H2A clustered histone 11)
- CHRNA5 (cholinergic receptor nicotinic alpha 5 subunit)
- HMMR (hyaluronan mediated motility receptor)
- ARID4A (AT-rich interaction domain 4A)
- DEPDC1 (DEP domain containing 1)
- MACO1 (macoilin 1)
- CCNB2 (cyclin B2)
- RAB23 (RAB23, member RAS oncogene family)
- ZDHHC14 (zDHHC palmitoyltransferase 14)
- WDR5B (WD repeat domain 5B)
- PLK1 (polo like kinase 1)
- TBL1XR1 (TBL1X/Y related 1)
- CKS2 (CDC28 protein kinase regulatory subunit 2)
- OCLN (occludin)
- AURKB (aurora kinase B)
- ZBTB10 (zinc finger and BTB domain containing 10)
- SCML1 (Scm polycomb group protein like 1)
- PLAU (plasminogen activator, urokinase)
- PPP2R2D (protein phosphatase 2 regulatory subunit Bdelta)
- HLTF (helicase like transcription factor)
- TRIM52 (tripartite motif containing 52)
- MST1R (macrophage stimulating 1 receptor)
- SAMD9 (sterile alpha motif domain containing 9)
- RPS6KA3 (ribosomal protein S6 kinase A3)
- HOXA1 (homeobox A1)
- NIPSNAP2 (nipsnap homolog 2)
- GATC (glutamyl-tRNA amidotransferase subunit C)
- PIMREG (PICALM interacting mitotic regulator)
- ADRB2 (adrenoceptor beta 2)
- ASPM (assembly factor for spindle microtubules)
- CCN2 (cellular communication network factor 2)

Set: PNU-0293363-6563
